CPC016 MCF7 6H-camptothecin-10.0
Homo sapiens, Enrichr library LINCS L1000 Chem Pert

Set type: genes differentially expressed after treatment with a drug or compound
Resource: https://clue.io/

Up-regulated or higher (120):
AASS ABCC3 ABCC5 ADRA1A AGL AK2 ALDH6A1 ALDOA AP1M2 APOA1 AQP7 ARHGAP19 ARHGAP22 ASB4 ATOX1 ATP6V0A1 ATP6V0A2 BBIP1 BRD3OS C11orf71 CALU CAPG CAPZA2 CARHSP1 CASP1
CBLB CCDC59 CCL18 CD44 CDC42EP4 CFAP68 CHP2 CLEC1B CNOT1 CNPPD1 COL4A3 COLGALT2 CPA2 CPSF7 CUL4B CUL9 CYBB CYP1A2 DICER1 DNPH1 DPT DTX2 EID1 ELAVL4 ENDOU
G6PC2 GATD3 GTF2E2 H2AX HAB1 HEBP1 HLF HLTF HNRNPF HUS1 ID4 IDH2 IFNW1 IGF2R IGFALS IL16 IMPG1 ITCH ITGB4 KCNA3 KCNJ3 KIF22 KIR3DL1 KIRREL1 KRT5
L1CAM LAMB4 LARP1 LILRA6 LINC00115 LOX LRTM1 MAB21L1 MAPRE3 MPP3 MYC MYO1F NOX4 NR0B1 NR0B2 NTRK2 OGT OPRM1 OR10J1 PAH PHC1 PKP3 PMVK PNLIPRP2 PPP2R5D
PRCP PRPH PTPRC PTPRF PWP1 QTGAL RAP2A RETSAT RTN3 SEC63 SIGLEC8 SLC26A1 SMYD3 SNHG20 TBC1D1 TM4SF1 TMT1A UBQLN2 WASHC3 ZNF148

Down-regulated or lower (120):
BAZ2A, LYRM9, GPR161, CYLD, PPP1R17, JADE2, ANKRD10, EIF3M, ATP2C1, FBXL5, MAMLD1, DSP, NUP93, ESRRA, CIAO3, CCNT2, BAD, TFDP1, FKBPL, CSNK2A1, DNAJA3, PPP2R5B, APOC1, ANGPTL2, DAXX,
CHD3, CEP112, FKBP4, CNIH1, HIKESHI, DR1, ANXA11, CCDC40, STAT5B, CNTLN, CRYZ, SGCB, ATP2A3, EED, ANKHD1, NUSAP1, IGFBP1, KAT6A, ANKLE2, ACTB, FGF6, ITGB5, COL6A1, CD7, PSMB10,
FBXW4P1, TMCO1, ACKR4, METRN, ESRP2, AGRP, HTATSF1, GOLGB1, ERAP1, ELK4, ASMT, AGK, EGFR, CRB1, LPGAT1, CALML5, CASP10, SYP, ATP9A, CSH1, CAPNS1, BABAM2, IQGAP1, HIF1AN, DEPDC5,
CD6, HFE, CEP83, LINC00588, DLGAP2, DHTKD1, CDK6, CNTN5, ARPC5, KLHL21, IPO13, CCDC93, ADAMTSL3, ALOX12, FBXO9, CD3G, SLC30A3, HADH, GNPDA1, APOO, NNT, AHNAK, DCBLD2, SKIC2, FAM124B,
GPX7, ZSCAN12, CACNB1, HYOU1, CDC6, DNAJB5, TSR3, FAM13A, GOSR1, EID1, CCDC33, PAICS, PHGDH, ARG2, CYP4B1, MNAT1, IARS2, CAPRIN1, COPS7A, ATXN7L1
